# GSE234647 0 V 2 REGORAFENIB HUMAN

Organism: Homo sapiens
Source: Enrichr library RummaGEO DrugPerturbations 2025
Set type: genes differentially expressed after treatment with a drug or compound
Resource: https://rummageo.com/

Up-regulated or higher (69):
ABCA8, ANXA2R, ARHGDIB, BMP2, BMPER, CACNG7, CENPL, CFAP91, COL5A2, CPNE4, CTAGE8, CXCL5, DIRAS1, DNAJB1, DTNBP1, EBF1, EHF, FABP4, FAM50B, GATM, GLRX2, GPAT4, HLA-DRB1, ITGB5, IVNS1ABP,
KCNN1, KHDRBS3, LHX9, LYN, MC1R, MESP1, MYO1D, NCDN, NEDD9, NHERF2, NPC1, NRK, ONECUT1, PDE4B, PLEKHA6, PLOD2, POF1B, POLR2E, ROBO4, RRAD, RTN4RL1, SEC62, SLC28A2, SLC38A2, SLC9A9,
SPCS1, SSH3, SUN3, TARS1, TCIM, TDRD12, TFG, TMC5, TMED9, TMSB15B, UBE2G2, VGLL3, WDFY2, WDR72, WDR82, WIZ, WNT7B, ZBTB7A, ZNF235

Down-regulated or lower (76):
- NEK1 (NIMA related kinase 1)
- APOL1 (apolipoprotein L1)
- SPOCD1 (SPOC domain containing 1)
- NPAS2 (neuronal PAS domain protein 2)
- UCHL1 (ubiquitin C-terminal hydrolase L1)
- SALL1 (spalt like transcription factor 1)
- INSYN2B (inhibitory synaptic factor family member 2B)
- NEURL1B (neuralized E3 ubiquitin protein ligase 1B)
- PLRG1 (pleiotropic regulator 1)
- ADH5 (alcohol dehydrogenase 5 (class III), chi polypeptide)
- FGF13 (fibroblast growth factor 13)
- CES2 (carboxylesterase 2)
- CREBL2 (cAMP responsive element binding protein like 2)
- PLTP (phospholipid transfer protein)
- CPVL (carboxypeptidase vitellogenic like)
- SYNPO2 (synaptopodin 2)
- CISD2 (CDGSH iron sulfur domain 2)
- GALNT15 (polypeptide N-acetylgalactosaminyltransferase 15)
- PCDHA6 (protocadherin alpha 6)
- KAZN (kazrin, periplakin interacting protein)
- SNIP1 (Smad nuclear interacting protein 1)
- EIF4E (eukaryotic translation initiation factor 4E)
- GCSH (glycine cleavage system protein H)
- PGAP4 (post-GPI attachment to proteins GalNAc transferase 4)
- ZMYND8 (zinc finger MYND-type containing 8)
- APOL3 (apolipoprotein L3)
- PAICS (phosphoribosylaminoimidazole carboxylase and phosphoribosylaminoimidazolesuccinocarboxamide synthase)
- TMEM18 (transmembrane protein 18)
- GCLC (glutamate-cysteine ligase catalytic subunit)
- ANXA10 (annexin A10)
- SEMA3B (semaphorin 3B)
- TMEM163 (transmembrane protein 163)
- PTBP2 (polypyrimidine tract binding protein 2)
- CTSH (cathepsin H)
- ACKR4 (atypical chemokine receptor 4)
- RNF103-CHMP3 (RNF103-CHMP3 readthrough)
- CCNG1 (cyclin G1)
- CPE (carboxypeptidase E)
- CENPU (centromere protein U)
- TBPL1 (TATA-box binding protein like 1)
- ZNF232 (zinc finger protein 232)
- CLCN3 (Cl-/H+ antiporter 3)
- SLC47A2 (solute carrier family 47 member 2)
- AK9 (adenylate kinase 9)
- OSER1 (oxidative stress responsive serine rich 1)
- HLA-DRB3 (major histocompatibility complex, class II, DR beta 3)
- RGS22 (regulator of G protein signaling 22)
- JAKMIP1 (janus kinase and microtubule interacting protein 1)
- HLA-DRA (major histocompatibility complex, class II, DR alpha)
- TMCC3 (transmembrane and coiled-coil domain family 3)
- NSMF (NMDA receptor synaptonuclear signaling and neuronal migration factor)
- ADAMTS9 (ADAM metallopeptidase with thrombospondin type 1 motif 9)
- SYCE1L (synaptonemal complex central element protein 1 like)
- GNRHR (gonadotropin releasing hormone receptor)
- TMEM192 (transmembrane protein 192)
- NCAM2 (neural cell adhesion molecule 2)
- ST3GAL2 (ST3 beta-galactoside alpha-2,3-sialyltransferase 2)
- PIGT (phosphatidylinositol glycan anchor biosynthesis class T)
- SRP72 (signal recognition particle 72)
- TLR4 (toll like receptor 4)
- ARHGAP12 (Rho GTPase activating protein 12)
- PSMA7 (proteasome 20S subunit alpha 7)
- NRXN3 (neurexin 3)
- VSIG10L2 (V-set and immunoglobulin domain containing 10 like 2)
- PREX1 (phosphatidylinositol-3,4,5-trisphosphate dependent Rac exchange factor 1)
- DDX60L (DExD/H-box 60 like)
- NEO1 (neogenin 1)
- CCDC183 (coiled-coil domain containing 183)
- TGIF2 (TGFB induced factor homeobox 2)
- TEX15 (testis expressed 15, meiosis and synapsis associated)
- IFIT3 (interferon induced protein with tetratricopeptide repeats 3)
- ARFIP1 (ARF interacting protein 1)
- FOXL1 (forkhead box L1)
- BCAT1 (branched chain amino acid transaminase 1)
- C1orf21 (chromosome 1 open reading frame 21)
- NUCB2 (nucleobindin 2)

Study: GSE234647
